Silenced gene: PTGR2
Species: Homo sapiens
Database: CM4AI KOLF21J CRISPRi Gene Perturbation Atlas, Harmonizome

Up-regulated genes (286):
ACER1 ACSM4 ADGRA1 ADRB1 ADTRP AGMO AHSG AKAIN1 AMDHD1 AMOTL1 AMOTL2 ANGPTL3 ANKK1 ARL5C ASB12 ASIC3 BATF BCAR1 BEND6 BHLHE41 BRICD5 BRINP2 BRIP1 BTG4 BTNL3
C11orf16 C7orf57 CABP4 CATSPER3 CBFA2T3 CCDC187 CCER2 CCN5 CCR6 CD36 CENPL CFAP206 CKM CLCA4 CLCNKA CLIP4 CLNK CNBD2 CNKSR2 COMT COPB1 CPA6 CPLANE2 CPSF4L CREB3L1
CRX CSTA CYB561 CYP27B1 DACH1 DEDD DEGS1 DENND2A DEPP1 DIPK1C DKK1 DLL4 DLX5 DMRTB1 DRAXIN DRG1 DUXB DXO DYNLRB2 DZIP1 EDN2 EDN3 EFCAB11 EIF2S3B ELOVL3
ENTHD1 EPAS1 ERCC3 ERICH4 EYA4 EZHIP FAM135B FAM221B FCN1 FGF13 FGF7 FOXN4 GALNT5 GASK1B GBX1 GFY GGA3 GIPC3 GLYAT GMCL2 GNAT2 GNB2 GNG13 GOLGA3 GOLGA6D
GP1BA GPBAR1 GPD1 GPR83 GRK5 GSTM5 GTF2H4 H1-8 HAND2 HAO2 HENMT1 HES2 HEXB HMGB4 HPD HSD17B13 HSPB6 HSPB9 IFIT2 IGFL2 IL18BP IL18R1 IL4 IL5RA INSM1
ISLR2 ITGA8 ITK KIF20B KLF8 KLLN KMT2A LAMB1 LAMB4 LAMP5 LBP LCN12 LCP1 LGALS9 LILRB3 LIM2 LMNTD1 LRRC4 LRRN4CL MAB21L3 MAS1 MCAM MCCD1 MDP1 METTL8
MIOX MMP12 MMP20 MRPL24 MRTFB MSANTD3 MTTP MUC20 MYF6 MYH13 NAPSA NECTIN4 NEDD4 NEMP1 NEU4 NFILZ NLRP14 NMNAT1 NMUR2 NOBOX NOTCH2NLB NPIPA3 NR2C1 NR2F2 NR5A1
NRGN NRSN2 NT5DC4 NTSR2 NUP35 OLIG2 OOSP1 OR2B6 OR51A7 OR6J1 P2RX2 P2RY13 PADI3 PAMR1 PAX7 PCDHB4 PCDHGA12 PDIA2 PFN4 PGM5 PHF14 PHF3 PHOSPHO1 PIM2 PLXNB2
PNMA6F PPP1R14D PRDM13 PRTN3 PTPRC RETNLB RFX6 RGPD1 RGS22 RHAG RHCG RIIAD1 RLN2 RNF144A RNF17 RNPS1 ROBO3 RSF1 RTEL1 SAA2 SAMD11 SCN3A SERPINB8 SETMAR SGO1
SHCBP1L SLA2 SLC16A2 SLC22A24 SLC22A8 SLC34A1 SLC35F2 SLC37A2 SLC39A12 SLC46A2 SNAPC1 SPINK9 SPOCK2 SPPL2A SQOR SRGN SRRM4 STMND1 SYTL4 SZRD1 TAF3 TAL2 TBC1D26 TBX10 TCAF2
TCEAL1 TECRL TEX101 TEX12 TEX48 TIGIT TLCD2 TMEM31 TMEM52B TMEM86A TMPRSS11D TMPRSS15 TMX3 TNFSF10 TPCN2 TRPV6 TSPYL6 TTR U2AF1L4 UBXN11 UGT2A1 UNC13C UPK3B UROC1 VBP1
VPS37B VWA5B2 VWA7 YME1L1 ZC3H12D ZDBF2 ZNF180 ZNF503 ZNF76 ZNF843 ZNF888
